# CPC002 PC3 24H-tyrphostin 47-10.0

Organism: Homo sapiens
Source: Enrichr library LINCS L1000 Chem Pert
Set type: genes differentially expressed after treatment with a drug or compound
Resource: https://clue.io/

Up-regulated or higher (24):
ABCC3, ADRA1A, AHNAK, AP3D1, ATXN7L1, BMP1, C14orf93, CCL18, CCND3, CD320, CDC42EP4, CLN5, CRYGA, CRYGB, CRYGC, DSP, ELAVL4, ELK4, GOSR1, HCG4B, IFNA2, ITGA6, PTPRF, REX1BD

Down-regulated or lower (7):
- CYSLTR2 (cysteinyl leukotriene receptor 2)
- IL22RA1 (interleukin 22 receptor subunit alpha 1)
- DKK3 (dickkopf Wnt signaling pathway inhibitor 3)
- DNASE2 (deoxyribonuclease 2, lysosomal)
- IL1R1 (interleukin 1 receptor type 1)
- TCF12 (transcription factor 12)
- RRN3 (RNA polymerase I transcription factor RRN3)
